AA-77-MP68_0.1uM
Homo sapiens, Harmonizome dataset NIBR DRUG-seq U2OS MoA Box Gene Expression Profiles

Dose=0.1uM, 5-{3-[4-(3-Amino-oxetan-3-yl)-phenyl]-[1,2,4]oxadiazol-5-yl}-2-isopropoxy-benzonitrile, Lysophospholipid edg1 (S1P1) Receptor Agonists;Lysophospholipid edg8 (S1P5) Receptor Agonists targeting S1PR1, S1PR5 (Novartis, 59536684)

Link: https://pubchem.ncbi.nlm.nih.gov/compound/59536684
Set type: drug perturbation
Association: gene-drug perturbation associations by differential expression of gene following drug perturbation
Measurement: gene expression by RNA-seq

Increased expression (2):
- PPDPF (pancreatic progenitor cell differentiation and proliferation factor)
- RPL31 (ribosomal protein L31)

Decreased expression (7):
ENY2 EIF1 LYRM1 VIM MOK ZNF239 TGIF2
